Organism: Homo sapiens
Source: CM4AI KOLF21J CRISPRi Gene Perturbation Atlas, Harmonizome

Up-regulated genes (228):
ACKR2, ACTA2, ACY3, ADAM23, ADH1B, ADTRP, AGAP2, AGTR1, AJM1, ALDH3B1, ALDH8A1, AMER2, AQP8, ARL13A, ASB15, ASCL5, ATG9B, BEND2, BFSP2, BHLHA15, BPIFC, C2CD4D, CAPN9, CBLIF, CCDC121,
CCDC166, CDH17, CEACAM5, CFAP299, CFAP74, CFHR3, CGAS, CHTF8, CLDN9, CLEC19A, CNGB1, COL6A6, CORO6, CPB2, CPNE3, CPT2, CROCC2, CTSE, CYP3A43, CYP8B1, DAPP1, DBH, DCT, DEFB1, DIRAS2,
DNAAF8, DNAH8, DNAJC10, DNAJC22, DNASE2B, DPRX, DYNAP, ECEL1, ECM1, ECM2, ECT2L, EEF1G, EGR3, ELFN2, EMCN, EPSTI1, ERVW-1, FAM193A, FAM240A, FAM9B, FCHO2, FFAR4, FGG, FHIP1A, FOXS1,
FYB2, GABRR3, GAD1, GATA4, GCGR, GFI1, GJA5, GNMT, GNRHR, GPR12, GPR26, GPR52, GPX3, GSTT4, H4C14, HACE1, HEATR5B, HES2, HORMAD1, HTRA1, ICAM2, IGFL2, IGFL3, IL10RA, IL19,
IL1R2, INSL6, IPO13, ISCU, ITPR2, KCNJ4, KCNMB1, KCNQ2, KLHL1, KRT222, LAT2, LGI1, LRRC43, MAP3K4, MNT, MRFAP1, MS4A12, MS4A15, NAALADL1, NAT1, NFKBIZ, NISCH, NLRC3, NLRP9, NMBR,
NME5, NOL4L, NPFFR1, NR0B1, NR1I3, NUTM2B, OR10A6, OTUD1, PAX8, PCDHB11, PCDHGB1, PDE1A, PDF, PEAK3, PFN4, PGAM4, PGR, PIP4P1, PIWIL1, PLEKHG6, PMPCB, PODXL, POU2AF1, PPP1R14D, PPP2R3C,
PRDM12, PRM1, PROK1, PROZ, PRPH, PSKH2, PTPN22, RAB12, RAD23A, RANBP3L, RBMS1, REN, RHCE, RHPN2, RNASE1, RNF112, RNF17, RPL13A, RPS27, RRS1, RSPO2, RTN4RL1, RUNX3, SCARA5, SEL1L3,
SELL, SERBP1, SIX1, SLC22A23, SLC25A33, SLC26A9, SLC30A2, SLC39A12, SLC46A1, SLC6A2, SLFN14, SNX12, SPAAR, SPATA3, SPATA4, SPDYE11, SPINK6, SSX1, STATH, STOML3, STRA8, SUPT20HL1, SUSD2, SYNDIG1L, TEC,
TEX101, TEX35, TFEC, TLR7, TMEM214, TMEM221, TMEM235, TMEM64, TREML1, TRIM50, TSPAN8, TTC21A, TYR, UBA7, UNC45B, USB1, VMA21, VPS39, VWA5B2, VWA7, XCL1, ZC2HC1C, ZCCHC9, ZNF18, ZNF420,
ZNF761, ZNF837, ZPLD1

Silenced gene: C1QBP
